# ICOS

Organism: Homo sapiens
Source: Harmonizome dataset LINCS L1000 CMAP CRISPR Knockout Consensus Signatures
Set type: gene perturbation
Association: gene-gene associations by differential expression of gene A following perturbation of gene B
Measurement: gene expression by L1000 assay

inducible T-cell co-stimulator. The protein encoded by this gene belongs to the CD28 and CTLA-4 cell-surface receptor family. It forms homodimers and plays an important role in cell-cell signaling, immune responses, and regulation of cell proliferation. [provided by RefSeq, Jul 2008] (NCBI Entrez Gene Database, 29851)

Increased expression (249):
FIS1, OLFM4, CCR2, SELL, GZMK, CXCL9, S100A12, TGFBI, HLA-DQA1, TARP, RNASE6, NKG7, ADO, GZMA, LIMCH1, SLC6A8, TGM2, SORL1, TRIP6, MSMB, RPS4Y1, ERBB2, FASN, EPHB2, NEBL,
LCN2, NACC2, CSGALNACT1, CD8A, ANXA3, CST7, CYP4B1, GZMB, CCL5, NETO2, PFKP, IDO1, MS4A6A, LGALS2, FGL2, MNDA, FABP6, IKZF1, KDM5D, WASHC4, RNF130, IL7R, RUNX3, CYBB, SPOCK2,
PRF1, LGALS13, DDR2, ALDH3A1, IL2RB, TSPAN4, BASP1, SRC, JCHAIN, HACD1, RNF167, CCR7, LSM5, KLRB1, SLC7A5, CLEC10A, IRF8, CD2, UBE2S, DSE, CD3D, IGSF6, KRT18, CTSW, SEPHS1,
PPFIBP2, SLC5A6, TMEM255A, ITM2C, KLRK1, TNFSF10, PRDX2, TADA2A, KLK2, CAPG, PIK3CD, VPS51, PTGER4, CTPS1, SCGB1A1, BHLHE41, GPX3, CEACAM6, POLD2, CDC42EP3, CD81, CYFIP2, FZD2, BCAS3, NEFH,
CASP10, AGRN, BMP7, FOXM1, HMBS, KLK3, CDH3, AOAH, ALDH2, DDIT4, TRIM44, SEMA4D, RGS1, YTHDF1, TNS1, COPS7A, GPR171, TRIM28, SMAD7, CSTA, AHSP, NUCKS1, G6PD, PRKCSH, METRN,
GPR18, SCD, EIF3B, GALNT7, PAN2, SOX13, IFI16, LGR5, LST1, HLA-DPA1, CXCL13, ARID1A, ITGA3, HMG20B, AQP3, NKX3-1, P2RY13, SLC22A4, TMEM63A, H2AX, ADAT1, PLXNB2, FYB1, RRAGA, FAM171A1,
SLC37A4, ABCG2, EIF1AY, GPI, MLEC, CUX2, RIN2, SDC1, LDOC1, SAMHD1, LDLRAP1, MET, ISOC2, SLC2A4RG, CTSS, ATP5F1D, CCL4, CCL19, CCR5, ACP5, NELL2, FMO3, COL7A1, RIPK4, TNC,
SPINT2, HLA-DMB, AP2M1, ITK, COXFA4L2, PPDPF, RNPEP, HNRNPUL1, XPO7, SLAMF7, ACAA1, DEGS1, LTF, ADAMDEC1, FCN1, CXCL11, LGALS3, MYCL, FBP1, SMARCD2, CDS1, NME4, RAB20, TLR4, ZNF580,
TBL1X, ABCA2, VARS1, TYROBP, SHMT2, BCAT2, RETREG1, XCL1, IGFBP2, SLC3A1, PTK2, SPARC, CLEC7A, COL21A1, GZMH, GIMAP6, SLC25A37, DHTKD1, PNMA8A, PHLDA2, CD1D, LONP1, TOR3A, KLRD1, DGKZ,
SARS2, LITAF, ZKSCAN1, SLC23A2, DHCR24, NR1H2, POLR2I, ENO2, CLEC4A, PNKP, EPHB4, MOCOS, NHERF1, TRIM2, FBL, FOXA1, MS4A3, KHK, FCER1G, SLC4A2, DLGAP5, PHB2, DNMT3A, ALAS2

Decreased expression (250):
BMP4, DKK1, HS2ST1, FABP5, DLK1, PITX3, FABP4, TM4SF1, HSPA1A, PEG10, MT1X, PLSCR3, IFI27, MT1G, MT1HL1, FST, SGCE, COL5A2, MT1H, MT1E, F2RL1, IGFBP5, SELENOP, TIMM22, SPINK1,
CXCL8, CXCL3, CHAC1, SERPINB2, RNPS1, GSTM3, KRT23, IFIT1, MT1F, LCP1, MYBPC1, THBS4, HSPB1, IL1R1, G0S2, PEG3, CA12, BTK, GULP1, MT2A, NEAT1, POLR2D, CXCL14, PENK, RAB1A,
KLF6, CXCL2, CD36, SLN, ACSL4, SLC39A14, WDR7, PLK2, UBE2B, SAT1, PTGS2, SPRY1, ATP2B1, COL3A1, GLUL, PDP1, MT1M, RCAN1, SLC2A10, JUNB, CSRP3, SCRG1, EFHD1, RTN2, GNG5,
BCAT1, ATF3, MXRA5, PDCD4, PI3, LRRC17, PAPSS1, TXNL1, LYVE1, HSD17B2, CRYAB, BTG3, MEN1, RABGGTB, PRSS3, SCG5, ENPP1, MAN1A1, NAMPT, ABCA8, BTG1, LMO2, IFI6, SLPI, TSPAN7,
SYT1, POSTN, SIRT3, AP3S1, WIF1, GATA6, SH3GLB1, DHRS2, NEU1, GPR37, BEX1, HSPA2, MIR22HG, TMEM14A, COQ8A, LIMS1, EIF5, OLFML3, MRPL18, CLEC2B, SCGB2A2, ARMCX3, TFPI, CLIC1, NUPR1,
CCNG2, ANKRD12, DIO2, PCOLCE, AREG, PLPPR4, CD164, PCOLCE2, SPIN1, BMERB1, IL6ST, PRKAA1, CHRNA3, GJA1, CTSA, ZNF415, GLOD4, DKK4, GPR88, EGR1, ABHD3, NAV3, TCEAL9, RGS2, TYRP1,
GOLT1B, SELE, PLSCR4, ID3, PRPS2, SNAI2, LAMTOR3, MYOT, TUBB2A, TMBIM1, CILP, CD34, TRAM1, CNN3, CCN2, SST, ARF4, DUSP1, CITED2, CALB1, DAXX, CRABP2, IER3IP1, TWSG1, COLEC12,
MOB4, ARL6IP1, EFEMP1, PMAIP1, FNDC3B, MAP1LC3B, MICB, H2BC12, PTPRZ1, ABCD3, IDS, KRT5, DYNLL1, RGS4, CRIP1, BBX, SCGB2A1, ARF1, VPS4B, NCK1, CYP17A1, TWIST1, JAM2, SLC35E3, RTN4,
CDKN2C, COL15A1, ARHGEF6, STC2, ATP6V1H, TIPARP, MYL2, IFIT3, FEM1C, SLC2A3, BCL10, MYL12B, IFI44, VAPA, DSP, C21orf91, MCL1, RAPGEF5, DNAJB9, RAB8B, EMP1, DYNLRB1, ABI2, F3, DLX5,
NRAS, F13A1, LRRC42, MMP19, CSNK1A1, SPINK5, OASL, KLF2, CDKN2A, GTF2B, TFF2, TXNIP, IL17RB, TREM1, RAP1B, RAPGEF4, GAP43, GPX7, EIF4A2, RNF103, KLF10, PSMD10, SEMA3G, TGIF1, SWAP70

Link: https://ncbi.nlm.nih.gov/gene/29851
